MCF7 THIOTEPA 10NM 24H
Homo sapiens, Enrichr library Sciplex Drug Perturbation Signatures 2025

Set type: genes differentially expressed after treatment with a drug or compound
Resource: https://jaspar.elixir.no/

Up-regulated or higher (497):
AAK1 ABAT ABCC1 ABHD2 ABL1 ABL2 ACBD6 ACER3 ACOD1 ACTN1 ADAMTS17 ADAMTS19 ADIPOR2 ADNP AGAP1 AHCYL2 ALG3 ANKRD30BL ANP32B ANXA2 AP1S1 AP1S3 APBB2 ARHGAP26 ARHGEF26
ARL15 ASH1L ATG14 ATP1A4 AVL9 B4GALT1 BACE2 BAG5 BARD1 BCLAF1 BDP1 BLTP2 BMP7 BPTF BRCA2 BRD2 BRD3 BRF1 BRI3BP BSG BTBD7 BTBD9 CA12 CAB39 CALM1
CALR CASK CASP8AP2 CATSPERB CCAR1 CD9 CDC42BPB CDC42SE2 CDK12 CDKAL1 CDKL1 CDV3 CELF1 CELSR1 CELSR2 CEP128 CERS2 CHCHD3 CHD4 CHN1 CLASP2 CMSS1 CNKSR3 COG5 COL4A5
COPA COPG1 CRADD CREBBP CTDSPL CTNND2 CTTN CUL2 CUTA CUX1 CXXC5 CYB561 CYBA CYRIB DAAM1 DDX10 DDX24 DEK DENND1A DHFR DIAPH3 DIP2B DLG1 DNAAF5 DNAJC3
DNM2 DNMT1 DOP1B DSPP DTNA DYNC1H1 DYNC2I2 DYRK1A EFL1 EHBP1 EIF2AK1 EIF4B EIF4G3 ELAPOR1 ELOF1 ELOVL7 ELP2 EMP2 ENTREP1 EPHA6 EPN2 EPRS1 EPS15 EPS8 ESR1
ESR2 ETV6 EXT1 FAF2 FAM168B FARP1 FBXO28 FBXO36 FBXO42 FBXW11 FCHSD2 FGD4 FGFR2 FMNL2 FRMD5 FTH1 FUT8 FYCO1 GDE1 GMDS GMPS GNA12 GNA14 GNAS GOLGA2
GOLGA4 GOLGA8B GOLGB1 GPHN GRB2 GRHL2 GSE1 GSPT1 HACD2 HACL2 HDAC4 HECTD1 HIF1A HIPK2 HMGB1 HNRNPF HNRNPH1 HNRNPL HSP90AA1 HSPH1 HUWE1 IFT43 IGF1R INTS10 INTS2
IP6K2 IREB2 ITFG1 KATNIP KDELR1 KHDC4 KMT2E KMT5B KRCC1 KTN1 LARGE1 LARP1 LARP1B LARP4B LDLRAD4 LGALS12 LRBA LRIF1 LRP11 LRRC69 LSR LUC7L LUC7L3 LURAP1L LY6E
MACF1 MAD1L1 MAGI3 MAGT1 MALRD1 MAP2K5 MAPK1 MARK3 MAST4 MBD5 MCC MCCC2 MCM7 MDGA2 MDM2 MDM4 MED13 MGAT5 MICAL3 MLEC MMAB MMP16 MNAT1 MRPL13 MSI2
MTHFD1L MTREX MYB MYBL2 MYCBP2 MYH14 MYL12B MYO1D MYO9A MYO9B MYOF MZT2A NBPF15 NCKAP5 NCOR2 NDFIP1 NDUFS1 NEBL NECAB1 NHERF1 NHS NICOL1 NIPBL NOL10 NOTCH2
NOTCH3 NPM1 NR2F2 NSD3 NTN1 NUAK1 NUDCD3 NUFIP2 NUP210 OSBPL8 OXA1L PACS1 PARD3B PARN PARP4 PARVA PCCA PCNX1 PDE6D PDS5A PDZRN3 PFDN4 PFKP PHB1 PHIP
PIEZO1 PIGN PKM PLOD3 PLXDC2 PLXNA4 PMEPA1 PNKP PNPLA8 POLA1 POLR1A POLR3A POTEF PPFIA1 PPIG PPM1B PPM1E PPP1CA PPP1R13B PPP3CA PRDM2 PREPL PREX1 PRKAR2A PRKCA
PRKCE PRKD2 PRKG1 PROC PRPF38B PRRC2C PRRT3 PSMA4 PSMC6 PSMD12 PSMD14 PTMA PTPN13 PTPN2 PTPRE PTPRG PTPRK PUM3 PXDN PXMP2 QKI QTMAN R3HDM1 RAB11FIP3 RAB3GAP1
RABL6 RAD51B RALA RALGAPA1 RASSF3 RBM4 RCL1 RCOR1 REEP5 RELL1 REPS1 RERE RHOBTB3 RIC1 RLF RNASE1 RNF103-CHMP3 RNF169 RNGTT ROCK2 RPL22 RPL23A RPL3 RPL36AL RPL5
RPL7A RPL7L1 RPLP0 RPS12 RPS13 RPS18 RPS2 RPS24 RPS3 RPSA RSF1 RSRC1 RTN4RL1 RUVBL1 RYBP SAR1B SCAF11 SCAF8 SEC63 SECISBP2L SEM1 SERBP1 SF3B1 SGCG SIN3A
SIPA1L1 SIPA1L2 SLC12A2 SLC38A1 SLC39A11 SLC39A6 SLC39A9 SLC4A7 SLC71A2 SLC7A2 SLC7A6 SLC9A7 SLF1 SMAD3 SMARCA4 SMG6 SMG7 SNX2 SNX27 SORCS1 SPAG9 SPIDR SPPL3 SPTLC2 SQLE
SRGAP1 SRPK2 SSBP2 SSH2 SSR2 STARD10 STC2 STRBP SULF2 SYNJ2 SYTL2 TANC2 TAOK3 TASOR2 TBC1D1 TBC1D5 TBCA TBX2 TCF12 TDRD7 TECPR2 TENT4B TFDP1 TGOLN2 THADA
THEM6 TKT TLK1 TMEM117 TMEM120B TMEM131 TMEM222 TMEM248 TMEM64 TOB1 TPD52L1 TPT1 TRAPPC10 TRERF1 TRIM33 TRIO TRIP12 TROAP TRPM7 TSEN2 TTC28 TXNDC16 TXNIP TYW1 UACA
UBE2I UBE2Z UBE3C UBE4A UBR4 UBR5 UIMC1 UQCRC1 USP15 USP3 USP34 USPL1 VANGL1 VAV2 VAV3 VEZF1 VPS13A VPS13B VPS13D VPS72 WARS1 WASF2 WDR11 WDR20 WIPI2
WTAP WWOX WWP2 XPO4 YBX3 YLPM1 YTHDC2 YWHAG YY1 ZC3HAV1 ZCCHC7 ZDHHC14 ZDHHC24 ZFR ZNF100 ZNF106 ZNF148 ZNF280D ZNF407 ZXDC ZZEF1 ZZZ3

Down-regulated or lower (500):
AARS1, ABHD11, ABI1, ABI2, ABR, ACACA, ACBD3, ACLY, ACSL3, ACTR3, AGAP3, AHNAK, AK1, AKAP13, AKAP8L, ALCAM, ALKBH5, ANKIB1, ANKRD17, ANKS1B, AP2S1, APOLD1, APPBP2, APRT, AREG,
ARHGEF28, ARL3, ARPC2, ASPM, ATG10, ATG7, ATOSA, ATP2A2, ATP6V1A, ATP8A2, ATP9A, ATXN1, ATXN7L1, BACE1, BASP1, BAZ2A, BAZ2B, BCAS1, BCAS3, BCAS4, BCL9L, BICDL1, BMP2K, BMPR2, BRAF,
BRCA1, BRIP1, BRWD1, BTRC, CAMK2G, CAMTA1, CANX, CAV1, CBFA2T3, CCDC170, CCDC47, CCDC6, CCND1, CCNF, CCSER1, CD44, CDC25C, CDK14, CDK19, CDK5RAP2, CDYL, CEACAM5, CENPF, CEP250, CEP350,
CEP95, CHD1L, CHD6, CHURC1, CLIC4, CNNM4, CNOT4, COASY, COX6C, COX8A, CPA6, CPT1A, CRACDL, CRK, CRYBG1, CSNK1A1, CSNK1D, CSRP1, CTNNA1, CTSD, DAG1, DCAF10, DDRGK1, DDTL, DDX27,
DDX39B, DDX5, DHDDS, DHX29, DLGAP3, DNAJC5, DNM1L, DNMBP, DSCAM, DSTN, DSTYK, ECPAS, EIF4G1, ELK4, EMC3, ENAH, ENO1, EP300, EPB41L5, EPC1, EPS15L1, ERBB3, ERBB4, ERBIN, ERC1,
ESYT1, ETFA, EXOC6, EXOC6B, EZR, FAM120C, FANCL, FARS2, FBP1, FBXL18, FCF1, FGF13, FHIT, FIGN, FNBP4, FOXA1, FOXK1, FOXP1, FRYL, FUBP3, GALK1, GAPDH, GAREM1, GATA3, GCLC,
GDI2, GFRA1, GGA2, GINS2, GLG1, GLYR1, GNAI3, GNAQ, GPATCH8, GPC6, GPR160, GPRC5A, GRN, GSR, GTF2I, GTF2IRD1, GTF3C4, GULP1, H1-10, H2AC6, HDLBP, HELZ, HEXB, HEXD, HIP1,
HNRNPC, HNRNPK, HS3ST5, HS6ST3, HSCB, HSP90B1, HSPB1, IARS2, ICMT, IFI27, IFI6, INO80D, INSR, IPO9, ITGA2, ITGB4, ITPKC, ITPRID2, JUP, KARS1, KATNBL1, KAZN, KDM2A, KDM7A, KIAA1671,
KIF16B, KIF20B, KIF4A, KIF5B, KLHL27, KMT2A, KNTC1, KRT18, KRT19, KRT8, KYNU, LAPTM4A, LCLAT1, LCOR, LDLR, LGALS3, LGALS3BP, LGALS8, LGR4, LHFPL2, LIMK2, LIN54, LMBR1, LMNA, LOC112694756,
LONRF2, LRCH3, LRIG1, LRP10, LRP1B, LSM14A, LYPLA1, MACO1, MACROD2, MAML3, MAP3K20, MAP3K5, MAP4K3, MAP4K4, MAPK14, MARCHF1, MB21D2, MBTPS1, MBTPS2, MCCC1, METTL2A, MGST1, MIOS, MKLN1, MLLT3,
MLLT6, MLPH, MORC3, MOSMO, MRPL48, MRPS11, MRTFB, MTA3, MTDH, MTSS1, MTUS1, MUC1, MUSK, MYH9, MYL12A, MYO10, MYO1E, MYO5C, N4BP2L2, NAALADL2, NALF1, NBAS, NBEAL1, NCAM2, NCOA3,
NCOR1, NDFIP2, NEDD9, NFATC2IP, NFX1, NIPAL2, NIPSNAP1, NPLOC4, NR4A1, NRCAM, NSD1, NSMCE2, NT5C3A, NT5DC3, NUDC, NUDT3, NUMB, NUP98, NXNL2, ODF2, OSBPL2, OSBPL9, PARD6B, PBX1, PCNT,
PDE4D, PDE7A, PDE8A, PDS5B, PEDS1, PER2, PFN1, PGPEP1, PHF3, PKP4, PLCB1, PLEKHA6, PLEKHH1, PNKD, POLR2L, PPIB, PPM1D, PPM1K, PPP1R12A, PPP1R21, PPP1R7, PPP2R5C, PPP4R3A, PRKCSH, PRKDC,
PRLR, PRPSAP1, PRR12, PSEN1, PSMB2, PSMC2, PSME1, PTCD3, PTEN, PTPRF, PUM2, RAB10, RAB6A, RABEP1, RABGAP1L, RACK1, RAD9A, RARS2, RFWD3, RGS6, RHEB, RHPN2, RIC8B, RIN2, RMDN1,
RMND1, RNF111, RNF13, RNF38, RPL19, RPL23, RPL28, RPL30, RPL31, RPL35A, RPL37, RPL38, RPL8, RPLP2, RPRD2, RPS14, RPS15, RPS25, RPS5, RPS6, RPS6KB1, RPS8, RSL1D1, RTF1, RTN3,
RTN4, RUFY1, RUNX1, SCD, SCO1, SCUBE2, SCYL2, SDC1, SDK1, SEC11A, SEC24D, SERF2, SERPINH1, SETD5, SETDB1, SKIL, SLAIN2, SLC24A3, SLC25A2, SLC2A10, SLC35B1, SLC6A14, SLMAP, SMIM14, SND1,
SNRPB, SNX14, SNX29, SNX5, SPOPL, SPPL2A, SPTSSB, SQSTM1, SREBF2, SRP72, SRSF4, STARD13, STAU2, STIM1, STK24, STK4, STK40, SUCO, SYAP1, SYNE2, SYNGAP1, TACC1, TAF12, TAF3, TATDN1,
TBC1D32, TBL1XR1, TCTN3, TDRD3, THOC7, THRB, THSD4, TIMM29, TJP1, TM9SF3, TMCC1, TMED10, TMED8, TMEM164, TMEM260, TMOD3, TMSB10, TMSB4X, TNPO1, TNPO2, TNPO3, TNRC18, TOMM20, TOR1AIP2, TP53BP1,
TPM4, TRA2A, TRAP1, TRIM27, TRIM37, TRIOBP, TRMT2B, TRPS1, TRRAP, TSPAN9, TUBB, TUBGCP5, TUG1, TUT7, TXN2, TXNRD1, UBAP2L, UBE2D3, UBE3A, UBE4B, UBL3, UBN2, UBQLN1, UBXN7, UGDH,
USP8, USP9X, UTP4, UTRN, VCL, VMP1, VPS28, VPS29, VPS53, WDR37, WDR59, WEE1, XIAP, YAP1, YES1, YWHAZ, ZBTB44, ZHX2, ZNF331, ZNF398, ZNF609, ZNF638, ZNF652, ZNRF3, ZSWIM6
